SHISAL2A
Homo sapiens, Harmonizome dataset LINCS L1000 CMAP CRISPR Knockout Consensus Signatures

shisa like 2A (NCBI Entrez Gene Database, 348378)

Link: https://ncbi.nlm.nih.gov/gene/348378
Set type: gene perturbation
Association: gene-gene associations by differential expression of gene A following perturbation of gene B
Measurement: gene expression by L1000 assay

Increased expression (249):
RPS4Y1, KDM5D, KRT14, IFI44L, EIF1AY, TIMM22, CXCL10, CHAC1, DSP, AKR1C3, KRT17, PERP, IFI6, MAP7, AKR1C2, S100A2, TENT5A, CXCL11, APOD, IFI27, SFN, MYBPC1, TUFT1, SERPINB2, PMP22,
DDX3Y, GJA1, MRPS30, TIMP3, LGALS8, CKM, MET, FABP5, ASNS, NAV3, CRYAB, AKR1C1, TTN, DNAJA3, STC2, RTN2, ACSL1, RNASE1, TPSAB1, NUPR1, NOTCH2NLA, ALOX5AP, RGS2, ASS1, NXN,
TNFSF10, CADM1, FTH1, SLN, IFI44, REXO2, KRT5, HMOX1, IFIT1, ARHGEF12, GNAI1, SPINK2, SPRED2, CD69, ABCG1, RIT1, HOPX, DYNLL1, NOTCH2, HPGD, STK26, SNAI2, MX1, VSIG4, TM4SF1,
SSX1, SCRG1, HDC, SPRY1, STAM, HPGDS, FGFR1, PDGFC, CD55, DEPP1, SMYD3, WASL, PPL, MYC, MLLT3, STX6, PRDX4, IDO1, BAG2, DUSP14, DUSP2, RXRA, MYL1, OAS2, TGFBR3,
MYO10, DUSP10, PRSS23, PPIC, TDO2, CNPY3, CX3CR1, ISG15, ITM2A, IER5, USP9Y, IFIT3, H2BC12, MEIS1, RASA1, CD36, HNMT, KRT16, CTH, CP, CCNG2, SC5D, TSKU, SLC7A11, TYMP,
TMEM126B, TNNT1, POSTN, ELN, S100A11, ACSL4, CPB1, DAPK1, FN1, MX2, ACTC1, CYB5A, CXCL9, PIEZO2, NEAT1, TMEM14A, SLC2A6, SLC39A6, MORC4, ARMCX6, MYOF, KRT10, FAM30A, GADD45A, USP32P2,
SCGB1D2, MRPL9, KLHL41, TACSTD2, EFR3A, DDIT3, NXT2, INPP4B, FAM117A, CD163, CCN3, RSAD2, SPATS2L, CDK7, IRF7, C1QB, DDX60, PHACTR2, CD14, ADARB1, CBX1, VPS72, ANOS1, EGFL6, AGT,
XAF1, PKP1, ADCY7, RAB1A, DOCK9, COL11A1, FTL, SERPINH1, NPC1, IDH1, RIN2, ANGPT1, COG5, DAAM2, KCTD5, SGCB, RHOBTB3, RPS6KA3, HSPA6, ARL4A, COLEC12, KRT6A, PLAAT3, RGS16, SIK1,
MYL2, BTBD3, IRS1, SPP1, PLEKHF1, MED21, UXT, HSD17B2, DPP4, FOXD1, LAMB3, CLCN4, DENND4B, CREG1, C1QA, DNM1L, PTER, FEM1C, C5orf22, CLEC3B, YTHDF1, TPD52L1, SERPINB5, ERBB3, NFATC3,
MAPK6, CHRNA1, ANKRD12, TMEM267, RTP4, DUSP5, PDE4DIP, CCL8, SLC3A2, COMMD3, EGR1, MB, IGF2R, GOLPH3L, MTSS1, MYOT, NEFH, SDC4, PLK2, PSMD10, NAMPT, PIP, ARHGAP12, SOWAHC

Decreased expression (250):
OLFM4, CXCL12, XIC, RNF167, EIF5A, SLC5A6, SFRP1, IDH2, FAIM, ADD3, ITM2C, PEG3, TMT1A, LCN2, LGALS13, MYBL2, POU2AF1, PADI2, ARID4A, RARRES1, SPARC, CSGALNACT1, HOXC6, CD200, NRN1,
FAM171A1, PCSK1N, NCAM1, SMC1A, TFF1, CRABP1, CLEC11A, SERPINA3, H1-10, CXCL1, ALDOA, PDZK1IP1, S100A7, NELL2, IFRD2, ACAT2, RGS5, CIAO3, LEFTY1, IL7R, FABP1, GREM1, SDC1, SERPINA1, PLN,
LYZ, PNMA8A, SCNN1A, MAT2A, MPO, CFI, CDCA4, PITPNC1, PRKCA, DHRS3, NPTX2, ASCL1, C7, AKAP12, FLOT2, DDR2, PTCH1, DPEP1, HLA-DQA1, ALCAM, RETREG1, ITGB3, CARHSP1, SERINC5, MMP12,
TRAF4, CD79A, NR2F2, PDIA3, TCEAL2, MKNK2, AHCY, CD27, EPRS1, KCNJ16, CEACAM5, SYK, CD74, SORL1, PDE8B, CEACAM7, DAXX, ACAA1, ACP5, CYBA, PROM1, TMEM255A, NLGN4X, BAX, NT5DC2,
PLK1, DLK1, MMP7, MAL, EIF4EBP1, NANS, DNTT, ASRGL1, ANXA6, DCXR, TMED9, LMNB1, STEAP1, TGFA, GPD1L, RAP2A, EMILIN1, BLTP2, ST6GAL1, S100A12, CDH3, RUVBL1, RPS6KA1, CELSR2, HNRNPA0,
CRABP2, PLAT, MDK, TCF7, CDH2, PRKACB, FTO, MSLN, SYNE2, RNF130, WWOX, ISYNA1, DIRAS3, TNFAIP3, AP2M1, GNPTAB, PCCA, CCDC47, PRMT1, SORBS2, GREB1, SORBS3, COX4I1, PRDX2, HMGA1,
CSF3R, CDH1, DPYSL3, SLC22A4, SLC4A1, HNRNPA3, ZYX, PCP4, GRAMD1C, SLC12A1, BEX1, CAMP, PRR7, PACSIN3, TMX4, SV2A, MMP3, MAZ, LXN, BGN, LIG1, ISOC2, CBFB, BMP4, EMD,
ARHGEF4, IGFBP5, CTDNEP1, GNAQ, SPAG5, ERAP2, KIFC1, CYRIA, IL6ST, PXMP2, GYPC, AGPAT1, IMPDH2, SPINT1, NRBP1, RTN1, TCF25, FCN1, BIRC5, PDCD4, BCKDHA, RNASEH2A, PLPBP, UMOD, BCL7C,
POLR2I, IL2RG, SLC35E2B, MMP9, PUF60, CLDN8, PLSCR4, INSR, QPRT, COTL1, HYAL2, MRPL23, EPHB4, PEBP1, KHK, PTPRN2, WFS1, ATP5MC2, SNCA, NDN, ATP5F1D, FGF13, RAD23B, COG4, CORO1A,
S100P, SRC, CLCA1, LTB, GCHFR, BLNK, PSMC3, CEP70, ALDOC, ACOX2, RNF144A, ATP6V0B, SULT1B1, KRCC1, TSPYL5, GUCY1A1, KIF15, BHLHE41, PCGF2, FADS1, HNRNPAB, ICMT, RNASET2, RNF187, HELLS
